Organism: Homo sapiens
Source: Harmonizome dataset Tahoe Therapeutics Tahoe 100M Perturbation Atlas
Set type: drug perturbation
Association: gene-drug perturbation associations by differential expression of gene following drug perturbation
Measurement: gene expression by RNA-seq

Increased expression (100):
IGFBP3 FNDC3B DST SMYD3 MACF1 IMMP2L LDHA ANKRD28 CD44 TBC1D8 OSMR PALM2AKAP2 ITGA2 MBNL1 ERRFI1 PITPNC1 NT5E DSCAM PHLDB2 HSP90B1 RORA PDE4D ITGB1 NEDD4 RAD51B
AHNAK ZBTB20 ELL2 CENPF CRIM1 CANX SVIL FMN1 FMNL2 PDE8A UACA PPFIBP1 ZMYND8 ATXN1 YAP1 MBD5 DYNC1H1 SEMA3C TBC1D5 IQGAP1 DERA ATM AGAP1 APBB2 DGKD
SEMA3A CEP250 ERC2 RTN4 TRIO BCAR3 ATP2B1 PHF3 BIRC6 VMP1 NAV2 BICD1 CCDC91 TGFBR2 CDCP1 ASPH NCOA6 HIVEP2 ERBIN PRELID2 MAP3K20 NR4A3 SLC38A2 DCBLD2 LPP
THSD4 PICALM DPYD EFNA5 MKLN1 MSN PCNX4 ERC1 ANKRD11 ZSWIM6 ZBTB38 DENND5B AKAP13 BPTF FBXL17 ERCC6L2 VCL NBEA AFF4 FER TCF12 BASP1 FBXL7 EGFR RSRC1

Decreased expression (100):
- VIM (vimentin)
- TMSB10 (thymosin beta 10)
- MT2A (metallothionein 2A)
- PTMA (prothymosin alpha)
- TPT1 (tumor protein, translationally-controlled 1)
- RPLP1 (ribosomal protein lateral stalk subunit P1)
- RPL35A (ribosomal protein L35a)
- HILPDA (hypoxia inducible lipid droplet associated)
- GAPDH (glyceraldehyde-3-phosphate dehydrogenase)
- HSP90AA1 (heat shock protein 90 alpha family class A member 1)
- RPS17 (ribosomal protein S17)
- RPL23 (ribosomal protein L23)
- RPS8 (ribosomal protein S8)
- RPL36 (ribosomal protein L36)
- RPL32 (ribosomal protein L32)
- RPL12 (ribosomal protein L12)
- RPS12 (ribosomal protein S12)
- FTL (ferritin light chain)
- RPL15 (ribosomal protein L15)
- RPL19 (ribosomal protein L19)
- RPL31 (ribosomal protein L31)
- RPS27A (ribosomal protein S27a)
- RPS25 (ribosomal protein S25)
- RPL37A (ribosomal protein L37a)
- RPS19 (ribosomal protein S19)
- RPS3 (ribosomal protein S3)
- RPL7A (ribosomal protein L7a)
- RPS13 (ribosomal protein S13)
- RPL9 (ribosomal protein L9)
- EGR1 (early growth response 1)
- TAF1D (TATA-box binding protein associated factor, RNA polymerase I subunit D)
- RPS23 (ribosomal protein S23)
- B2M (beta-2-microglobulin)
- H3-3B (H3.3 histone B)
- EIF1 (eukaryotic translation initiation factor 1)
- RPL28 (ribosomal protein L28)
- RPL37 (ribosomal protein L37)
- RPS15 (ribosomal protein S15)
- S100A9 (S100 calcium binding protein A9)
- RPL35 (ribosomal protein L35)
- RACK1 (receptor for activated C kinase 1)
- RPL26 (ribosomal protein L26)
- EIF2S2 (eukaryotic translation initiation factor 2 subunit beta)
- RPS14 (ribosomal protein S14)
- RPS28 (ribosomal protein S28)
- FUS (FUS DNA/RNA binding protein)
- RPS29 (ribosomal protein S29)
- RPLP2 (ribosomal protein lateral stalk subunit P2)
- POLR2A (RNA polymerase II subunit A)
- RPS20 (ribosomal protein S20)
- IFITM3 (interferon induced transmembrane protein 3)
- RPL34 (ribosomal protein L34)
- SMC4 (structural maintenance of chromosomes 4)
- BTN3A3 (butyrophilin subfamily 3 member A3)
- GNAS (GNAS complex locus)
- RPS11 (ribosomal protein S11)
- GOLGA4 (golgin A4)
- RPL30 (ribosomal protein L30)
- WSB1 (WD repeat and SOCS box containing 1)
- IGF2 (insulin like growth factor 2)
- RPS27 (ribosomal protein S27)
- RPS10 (ribosomal protein S10)
- ATP5F1E (ATP synthase F1 subunit epsilon)
- RPS6 (ribosomal protein S6)
- PABPC1 (poly(A) binding protein cytoplasmic 1)
- RPS21 (ribosomal protein S21)
- ANKRD37 (ankyrin repeat domain 37)
- HLA-B (major histocompatibility complex, class I, B)
- BTG1 (BTG anti-proliferation factor 1)
- RPS24 (ribosomal protein S24)
- BRD4 (bromodomain containing 4)
- SQSTM1 (sequestosome 1)
- RPL17-C18orf32 (RPL17-C18orf32 readthrough)
- RAB7A (RAB7A, member RAS oncogene family)
- IER3 (immediate early response 3)
- LGALS1 (galectin 1)
- RPL18 (ribosomal protein L18)
- RPL7 (ribosomal protein L7)
- RPL5 (ribosomal protein L5)
- RPL11 (ribosomal protein L11)
- RPL8 (ribosomal protein L8)
- DDIT3 (DNA damage inducible transcript 3)
- NAP1L1 (nucleosome assembly protein 1 like 1)
- NOP58 (NOP58 ribonucleoprotein)
- SUZ12 (SUZ12 polycomb repressive complex 2 subunit)
- POMP (proteasome maturation protein)
- HLA-A (major histocompatibility complex, class I, A)
- EIF4A1 (eukaryotic translation initiation factor 4A1)
- RPS16 (ribosomal protein S16)
- UQCRB (ubiquinol-cytochrome c reductase binding protein)
- RPL27A (ribosomal protein L27a)
- RAB1A (RAB1A, member RAS oncogene family)
- HNRNPH1 (heterogeneous nuclear ribonucleoprotein H1)
- SERPINE2 (serpin family E member 2)
- CALM1 (calmodulin 1)
- WDR45B (WD repeat domain 45B)
- ENO2 (enolase 2)
- ADM (adrenomedullin)
- HMGB2 (high mobility group box 2)
- SLC2A3 (solute carrier family 2 member 3)

Gene list: Filgotinib_SW 1271
Filgotinib perturbation in SW 1271 cell line (Tahoe Therapeutics)
